# RRP1B

Organism: Homo sapiens
Source: CM4AI KOLF21J CRISPRi Gene Perturbation Atlas, Harmonizome

Up-regulated genes (240):
A3GALT2 ACKR5 ACSL6 ACTG1 ACTL10 ADGRG7 AFAP1L1 AGXT2 AKAP10 ALDH3B1 ALDOA ALG14 ANGPTL6 ANXA10 ANXA8 AOC1 ARL11 ATIC ATP2B3 BBLN BDKRB1 BGN BHLHA9 BMP5 BTNL2
C15orf62 C1GALT1C1L C2CD4A C4BPA C5 C5AR1 CABP7 CAPN1 CAPN14 CBLIF CCNC CCNE2 CD163 CD22 CD34 CD80 CD93 CDH17 CDK16 CELF1 CELF3 CEP57 CFAP65 CHD8 CLDN22
CLDN5 CLEC12A CLEC5A CLIC3 CLIC4 CNGB1 COL6A5 COL7A1 CPLX3 CROCC2 CST11 CWF19L2 CYB5A DBT DCX DDX25 DHX15 DIS3L DMBX1 DMP1 DNAAF1 DNTTIP1 EFCAB12 ELANE ELK4
ENDOU EPRS1 ERVW-1 ETAA1 ETFBKMT EZHIP FAM171A1 FAM220A FAM3D FAM78A FGF19 FMOD FNDC9 GABRA6 GATA1 GCNT3 GDF10 GHRHR GIMAP8 GINS2 GIPC3 GJA9 GLUD2 GNAT2 GPX5
GSTM5 H1-8 H4C12 HHEX HNF1A HS3ST5 HTR4 IL26 IL5RA IRX1 KAZALD1 KCMF1 KCNJ1 KLHL41 KLRK1 KY LCN15 LEF1 LGALS14 LILRB3 LPIN2 LTB4R2 LY6G6D LYZL6 MAGEC3
MCIDAS MEGF10 MEPE MINAR2 MOS MPO MSANTD3 MT1A MUC1 MVK MYDGF MYH8 NDUFB10 NFKBIB NHLRC4 NTRK1 NUCKS1 OR10A2 OR10G3 OR10R2 OR1B1 ORMDL1 P2RY13 P4HB PAX9
PCDHA11 PCDHB1 PEAK3 PECAM1 PENK PEX26 PGBDF PHETA1 PLA2G15 PNMA6F PNPLA7 PON3 PPP1R14B PPP1R3G PRB1 PRELP PRR20G PRRX1 PTPN12 PTPRE PTTG2 QKI RAPGEF3 RAVER2 RHOJ
RSPH10B S100A10 SCN7A SEC24B SELE SH2D1B SHOX2 SIGLEC9 SIRPB2 SLC22A13 SLC22A25 SLC46A2 SLC6A4 SLPI SMCO3 SMIM47 SMYD2 SNAI2 SPATA3 SPATA7 SPDYE9 SPEF1 SPN SPNS2 SSTR3
STARD6 STS SV2B SYCE1L TBX10 TEKTL1 TESPA1 TEX101 TEX13C TFAP2B TKT TMCC2 TMEM40 TMEM61 TMSB15A TNFRSF9 TNFSF15 TNR TPH1 TRH TRIM7 TRMT10A TRPV3 TSPAN12 TTLL9
TYROBP UBE2NL USP17L2 VAV1 VSTM1 VXN WDR77 WFDC5 XAF1 XCL1 ZBTB3 ZMYND15 ZNF430 ZNF575 ZNF593OS
